# 14d QND

Organism: Rattus norvegicus
Source: Enrichr library TG GATES 2020
Set type: genes differentially expressed in rat or human cells and tissues after a compound
Resource: https://toxico.nibiohn.go.jp/english/

Genes (122):
- Abcb1a (ATP binding cassette subfamily B member 1A)
- Abcc8 (ATP binding cassette subfamily C member 8)
- Ablim3 (actin binding LIM protein family, member 3)
- Abtb3 (ankyrin repeat and BTB domain containing 3)
- Aif1 (allograft inflammatory factor 1)
- Anapc2 (anaphase promoting complex subunit 2)
- Anxa3 (annexin A3)
- Ap1s2 (adaptor related protein complex 1 subunit sigma 2)
- Apol7a (apolipoprotein L7A)
- Axl (Axl receptor tyrosine kinase)
- Bcl2l1 (Bcl2-like 1)
- C1qa (complement C1q A chain)
- C1qc (complement C1q C chain)
- Ca2 (carbonic anhydrase 2)
- Ccl5 (C-C motif chemokine ligand 5)
- Ccl6 (C-C motif chemokine ligand 6)
- Ccn2 (cellular communication network factor 2)
- Cd14 (CD14 molecule)
- Cd38 (CD38 molecule)
- Cd5l (Cd5 molecule-like)
- Cdkl5 (cyclin-dependent kinase-like 5)
- Cebpd (CCAAT/enhancer binding protein delta)
- Cidea (cell death-inducing DFFA-like effector a)
- Cldn10 (claudin 10)
- Clec4f (C-type lectin domain family 4, member F)
- Csgalnact1 (chondroitin sulfate N-acetylgalactosaminyltransferase 1)
- Ctla2a (cytotoxic T lymphocyte-associated protein 2 alpha)
- Cxcl1 (C-X-C motif chemokine ligand 1)
- Cxxc1 (CXXC finger protein 1)
- Cybb (cytochrome b-245 beta chain)
- Cyfip2 (cytoplasmic FMR1 interacting protein 2)
- Cyp1a1 (cytochrome P450, family 1, subfamily a, polypeptide 1)
- Cyp1a2 (cytochrome P450, family 1, subfamily a, polypeptide 2)
- Dab1 (DAB adaptor protein 1)
- Dram1 (DNA-damage regulated autophagy modulator 1)
- Dusp1 (dual specificity phosphatase 1)
- Efna1 (ephrin A1)
- Epb41l1 (erythrocyte membrane protein band 4.1-like 1)
- Epha2 (Eph receptor A2)
- Evi2b (ecotropic viral integration site 2B)
- Evl (Enah/Vasp-like)
- Fam111a (FAM111 trypsin like peptidase A)
- Fcer1g (Fc epsilon receptor Ig)
- Fcgr3a (Fc gamma receptor 3A)
- Fcna (ficolin A)
- Fgf21 (fibroblast growth factor 21)
- Fgl2 (fibrinogen-like 2)
- Fzd1 (frizzled class receptor 1)
- G6pc2 (glucose-6-phosphatase catalytic subunit 2)
- Gadd45g (growth arrest and DNA-damage-inducible, gamma)
- Gcnt1 (glucosaminyl (N-acetyl) transferase 1)
- Gngt2 (G protein subunit gamma transducin 2)
- Gpr68 (G protein-coupled receptor 68)
- Gsta3 (glutathione S-transferase alpha 3)
- Hhex (hematopoietically expressed homeobox)
- Hsdl2 (hydroxysteroid dehydrogenase like 2)
- Idi1 (isopentenyl-diphosphate delta isomerase 1)
- Ifi27l2a (interferon, alpha-inducible protein 27 like 2A)
- Igf2bp3 (insulin-like growth factor 2 mRNA binding protein 3)
- Il7r (interleukin 7 receptor)
- Inhbc (inhibin subunit beta C)
- Inmt (indolethylamine N-methyltransferase)
- Ipo11 (importin 11)
- Irf7 (interferon regulatory factor 7)
- Isg15 (ISG15 ubiquitin-like modifier)
- Kcnj15 (potassium inwardly-rectifying channel, subfamily J, member 15)
- Lgals3bp (galectin 3 binding protein)
- LOC100366216
- LOC100910973 (uncharacterized LOC100910973)
- LOC100911030
- LOC102555400
- Mafb (MAF bZIP transcription factor B)
- Mcpt1 (mast cell protease 1)
- Me1 (malic enzyme 1)
- Mpeg1 (macrophage expressed 1)
- Mx1 (MX dynamin like GTPase 1)
- Myo7b (myosin VIIb)
- Naaa (N-acylethanolamine acid amidase)
- Net1 (neuroepithelial cell transforming 1)
- Nfkbia (NFKB inhibitor alpha)
- Nr1d1 (nuclear receptor subfamily 1, group D, member 1)
- Otud1 (OTU deubiquitinase 1)
- Pkib (cAMP-dependent protein kinase inhibitor beta)
- Pla2g4a (phospholipase A2 group 4A)
- Plau (plasminogen activator, urokinase)
- Plekhb1 (pleckstrin homology domain containing B1)
- Plscr1 (phospholipid scramblase 1)
- Pmp22 (peripheral myelin protein 22)
- Prmt2ip (PRMT2 interacting protein)
- Psmb8 (proteasome 20S subunit beta 8)
- Ptgis (prostaglandin I2 synthase)
- Ptprm (protein tyrosine phosphatase, receptor type, M)
- Pycard (PYD and CARD domain containing)
- Rasgef1b (RasGEF domain family, member 1B)
- Rchy1 (ring finger and CHY zinc finger domain containing 1)
- Rsad2 (radical S-adenosyl methionine domain containing 2)
- Rsrp1 (arginine and serine rich protein 1)
- RT1-Ba (RT1 class II, locus Ba)
- RT1-Da (RT1 class II, locus Da)
- RT1-Db1 (RT1 class II, locus Db1)
- RT1-S3 (RT1 class Ib, locus S3)
- Scd (stearoyl-CoA desaturase)
- Slc1a3 (solute carrier family 1 member 3)
- Slc22a5 (solute carrier family 22 member 5)
- Slc8a1 (solute carrier family 8 member A1)
- Slco1a4 (solute carrier organic anion transporter family, member 1a4)
- Slfn5 (schlafen family member 5)
- St6galnac3 (ST6 N-acetylgalactosaminide alpha-2,6-sialyltransferase 3)
- Stac3 (SH3 and cysteine rich domain 3)
- Tagln (transgelin)
- Tbx3 (T-box transcription factor 3)
- Tm7sf2 (transmembrane 7 superfamily member 2)
- Tom1l2 (target of myb1 like 2 membrane trafficking protein)
- Trib1 (tribbles pseudokinase 1)
- Ugt2a1 (UDP glucuronosyltransferase family 2 member A1)
- Ugt2b34 (UDP glucuronosyltransferase 2 family, polypeptide B34)
- Ugt2b34l1 (UDP glucuronosyltransferase 2 family, polypeptide B34 like 1)
- Vnn1 (vanin 1)
- Wfdc21 (WAP four-disulfide core domain 21)
- Xcl1 (X-C motif chemokine ligand 1)
- Zfp207 (zinc finger protein 207)
- ZFP750
